Gene list: MTOR knockdown 96h A549
Species: Homo sapiens
Database: Enrichr library L1000 Kinase and GPCR Perturbations
Set type: genes differentially expressed after knockdown, knockout, mutation or overexpression of the named gene
Resource: https://clue.io/

Up-regulated or higher (300):
ARR3, MEF2A, TTC3, H4C13, TAF1C, C1QTNF1, CCDC30, TEX15, MAGEC3, ADGRB1, ADRA1A, DIO2, CSNK1E, NAA40, MEAF6, TCEAL4, CPSF1, GAB1, LPAR2, PDC, ZC3H14, PDE1B, TSPAN2, HOXA6, TRPC5,
TBX1, SLAMF8, IL17A, PCDHA2, TBC1D30, GATA6, RAPGEF4, ZNF614, KRT37, GPR27, IRAK3, OR2H2, MGAT3, POLH, SCN2B, RALYL, PRMT2, MRPS31, ACAA2, ZBTB7A, IDUA, PROP1, HADHB, PPIL2, MATN1,
BTN2A3P, ADAMTSL2, AKAP13, EML3, ZFP2, OR7E19P, LOC257152, BIRC3, BSPRY, GABRR1, NXN, RNF40, ALOX12P2, TP53BP2, TPRA1, TBCA, ZER1, TBX21, RXRB, CDKL5, ESRRB, PALMD, GPR4, GDNF, FLJ13224,
CRTAC1, DOP1A, STX6, CD2BP2, EXTL1, LARGE1, GUCY1B2, TAC3, PACRG, CACNA1G, POU6F2, POFUT2, ST3GAL2, DLGAP4, PTPRA, ANGPT2, EFL1, LPCAT4, CCNK, MAPRE2, NEUROD6, VPS52, NPEPL1, CRYBG2, TRIP11,
CPLANE1, GNRH2, IFT54, PI4KA, CYP2U1, SENP6, FGF23, ZNF586, MYO7A, GTPBP1, PAK3, TAOK2, PLCH2, ZNF771, TNPO2, RCVRN, OR3A2, CACNG5, LGALS13, PIGZ, ACIN1, SRRT, SNN, SEMA6A, KCNH6,
KCNQ1DN, ZPR1P1, EFR3B, DRD3, P2RX3, SP100, SLC39A2, CDADC1, PTPN21, NPR1, CHRNA4, LOC100130331, KCNB2, TRPM6, DOK2, MAPK11, DTX3, H2BC14, HYDIN, MR1, DGCR6L, SEMA3F, TBC1D2B, TEF, ZBTB6,
GGTLC2, RGS6, ZNF345, ZNF214, RPL13, ZNF549, SORL1, TRIM23, UBE3A, SSPN, MAS1, APLP1, GRM8, GPT, HCG9, ASCL3, ZNF221, DHRS12, RPL35A, OSBPL7, HTR2C, MIER2, RAI1, PDGFB, SPECC1L,
TRBV10-2, NPHP1, SNX13, IL3, IFNA6, CPTP, SPG7, DLX4, B3GALT1, TAS2R9, AQR, LORICRIN, DCAF7, ZKSCAN5, MSX2, HDAC5, CHRM4, PIK3CD, MCF2L-AS1, MYB, KIF3B, OXCT2, ANKRA2, LATS1, EMX1,
TP53AIP1, B3GALT2, RMC1, OR2F1, CX3CR1, ACR, NOX1, ZNF154, MUS81, HS6ST1, OR2J2, LPL, HOXB8, B4GALT1, FOXL1, DRD2, ZNF225, GRIP1, ASMTL-AS1, ECE1, CLK3, ZZEF1, BARX1, TACR1, ERN1,
RPS17, PIK3R4, PSORS1C1, BPY2, PRX, TBC1D22B, ZFHX2, NPY4R, CSNK1D, DEPDC5, CHD7, GPR75, TRAPPC6A, LAMB4, MAU2, JAK3, PPP2CB, MRPL41, DRD4, KLF13, RASSF8, BDKRB2, CATSPERG, RSRP1, IMPG2,
GRIN2A, FOXK2, MAP3K13, CRX, IRGQ, LOC57399, CNTFR, RASAL1, SPINK4, BMP8A, RAB40A, PDX1, ZBTB43, LAMTOR5, IL21R, CCT8, ZNF835, ITPKA, KRT8, MMS19, CCDC121, SELL, TBX6, ZIM2, CLTCL1,
PCDHGA1, FJX1, PPP1R16B, ADRA1D, TNS4, DCAKD, DHX34, FOXE3, JCAD, CACNG3, ROS1, H2BC11, MYH9, HOXD10, NEUROD2, LDLRAD4, LPAL2, COL4A6, FGFR2, RARA, AFDN, HES2, SEMA4F, EXD3, TP53I11

Down-regulated or lower (300):
TIMELESS, THADA, PHF7, MRPS12, PRKRA, INCENP, STIL, CHAF1A, RPS10, TAF12, RPS28, TIMM17A, RPS3, PPAN, CDC25A, KPNA2, GDAP2, PIN1P1, TYW2, MXD3, SURF2, SIGLEC7, MAP3K12, PARP12, AGFG1,
GTF2A2, CHAF1B, CHTOP, GPBP1L1, RBMX2, POLR3F, MRM1, TOP3A, FH, CLCN5, TEFM, PRRG4, HIF1A, PNLIP, EIF3M, MAD2L1, PRR3, POLR3G, GUCA1B, DNAJC16, MRPS7, QPCTL, ZNF280B, GNG12, FIRRM,
NME1, ENTPD2, ZNF770, CDKN2D, YBX3, PRPS1, RANGAP1, LOC100507284, RPS14, FTL, ZDHHC3, YOD1, PGK2, TWF1, ADGRE3, PMS2P3, CENPM, GATA1, RPSA, MIS18A, FAIM2, BUB1, ZFP64, APOO, CDC25B,
CPAP, MRPS34, PHGDH, SMYD5, RPL32, INTS13, HDAC3, PKMYT1, CUTC, DEPDC1, YME1L1, DEFB126, CCDC9, OAZ1, FBXO7, CYB5A, ZBTB35, FRG1, TEDC2, GSTCD, NOC2L, SIRAL2, COQ3, RGS7, SETD4,
PHC3, ABCF2, GK3, TNPO3, PPIC, HAUS3, LYZL6, POLA1, GLRX3, NDUFAF3, SLC18A3, DENND4B, RNF31, DCAF1, ASPM, TCP11L1, NCAPG2, LGALS13, PRM1, KBTBD4, PRRG2, ANGEL2, RLIG1, ERCC8, NOL11,
CDC23, RPS23, MOGAT2, CNOT9, NLE1, RPAIN, HTR1A, EMID1, CDC6, RPL9, POLE3, RPS18, RPL39, GALK2, OR7E156P, BTBD2, PRRC1, FAM3A, TOMM22, USP39, GPATCH3, HAX1, SPAG5, CYLC1, PES1,
IGFALS, FTSJ1, HSPB1, MCM10, RBM19, CPEB3, RSAD1, TRIM66, NUDT13, KIF18B, LHPP, GANAB, SGCD, NFKBIB, N4BP2L2-IT2, EXOG, OAZ3, RMI1, LSM4, PSMB6, RRP15, GTSE1, CENPN, PRKAA1, CDK5RAP2,
ENOX2, CEP43, RPL41, H2AZ1, FOXM1, NCAPG, TK1, PARP11, ARMC8, TBCE, KDM4D, SLC19A2, ZNF639, PSMC3IP, SH2B3, POLR2L, EEF1E1, DEAF1, GSTM5, KIF24, TRIM17, TGFBI, WDCP, SENP3, DDX6,
SDHB, NR2F6, TXNL4B, PRKAG1, TBC1D10B, SKIC8, C1orf174, MLST8, MKLN1, IFNAR2, CENPA, ZCCHC4, FOXN2, MCMBP, SRSF10, MUL1, KIF20B, FNDC8, PCBD1, RAB1A, PUS1, VDAC3, DHODH, ANKRD26, UTP18,
CCIN, RPLP0, ABCB11, ARHGAP15, ABCB9, SCLY, WIPF2, ZMYND10, NENF, INPP5J, CHCHD3, GEMIN4, VRK3, CBL, PARD3, SKP2, SLC66A3, ZNF484, DTYMK, CASC3, DUS2, KAZALD1, ARL2BP, AUNIP, MSL2,
ZP2, PPIA, SAC3D1, YARS2, UCP3, DDX28, HROB, ITGAE, SCAF11, ANXA1, MECR, ZSCAN32, VPS26C, NUP155, FANCA, TADA2A, EFCAB6, CPA2, RAD51, LSM5, PPP1R14B, G6PD, UBE2D4, FBXO21, SYPL1,
ORC5, KSR1, EEF1A1, CENPI, BIRC5, RAD54B, PLD1, PPIH, PCYT1B, ATP6AP2, PSME2, SLITRK2, WRAP53, TRAIP, NUP188, GPATCH4, MYCNOS, CSRP1, SCML2, SBNO1, KRR1, FASTK, NDUFA8, TRAP1, CENPO
